# LJP006 HME1 3H-HG-6-64-01-0.37

Organism: Homo sapiens
Source: Enrichr library LINCS L1000 Chem Pert
Set type: genes differentially expressed after treatment with a drug or compound
Resource: https://clue.io/

Up-regulated or higher (45):
ABHD4, ACSL1, AFF1, ARHGAP29, ASNS, ATF4, ATP6V1B2, CARS1, CCNG2, CDKN1C, CHAC1, CTH, DDIT3, DDIT4, DEPP1, DNTT, DPP4, EIF2S2, GDF15, HERPUD1, HES1, HOOK2, HSPA6, IGFBP2, IGFBP5,
IMPA2, IRS2, KRT7, MECOM, NFIL3, NFKBIA, NIBAN1, NRCAM, NUPR1, PAX8, PRDX2, PSAT1, RGS2, SLC11A2, SLC3A2, SPOCK1, STC2, TPCN1, TRIB3, TSC22D3

Down-regulated or lower (52):
A2M ADRB2 ALDH3A1 AZU1 C4BPA CAPN1 CCL5 CCND2 CCNE2 CDC25A CDK5R1 CEACAM1 CEACAM5 CEACAM6 CEACAM7 CH25H CKS2 COCH CSTA CTSZ CXCL8 EREG FGFBP1 FOSL1 GNAL
GPR183 HAS2 HLA-DQA1 HSPA1A IL1B JAG1 JMJD6 JUN KIF20A KRT4 KRT5 KYNU MAP2K3 MARCKS NGRN PLAC8 PTGDS PTGS2 SAMSN1 SELENOP SERPINB2 SLC39A8 SOX11 SPRR3 TARP
TUBB2A UGDH
